Set: MGS319 Murine prim myotube MyoD deficient 24h diff v 0h diff GSE10430
Species: Mus musculus
Database: Enrichr library SysMyo Muscle Gene Sets
Study: GSE10430
Set type: genes differentially expressed in disease samples or models against controls
Resource: http://sys-myo.rhcloud.com/

Up-regulated or higher (300):
Inpp5k, Alas1, Nub1, Rabac1, BC004004, Pttg1ip, Peg3, Tmbim1, Ccn1, Cnpy2, Sirt2, Dnajb9, Rtn2, Anapc2, LOC100861722, Cpq, Pip4k2a, Bmi1, Washc3, Gabarap, Hibadh, Myf5, Tob1, Laptm4b, Anapc13,
Golga5, Dhrs7, Ech1, Pltp, Wbp1l, Zfp36l1, Serinc3, Trappc2l, Nfix, Cacnb3, Smpd1, Pgrmc2, Lmo4, Rmnd5a, Bmpr1a, Cstf2t, Spsb2, Rtf2, Mapre3, Laptm4a, Ggh, Klc4, Dcaf11, Atg12, Mtm1,
Cavin3, Gstm5, Nudt16l1, Islr, Fos, Ptpra, Ccdc50, Ube2a, Fgf13, Dynlrb1, Trafd1, Hexa, Mtch1, Ppp3ca, Igfbp5, Vps26c, Grn, Glmp, Nedd9, Pitx2, Stx4a, Dennd2b, Cfl2, Cdh11, Prkacb,
Loxl1, Dpm1, Fas, Vps28, Tprg1l, Washc2, Sptbn1, Lgmn, Nid2, Atp6ap1, Ift81, Ubxn6, Zfp622, Rprm, Cd82, Idh1, Spart, Dctn1, Phka2, Fbxl3, Ciao1, Ogt, Matn2, Adora2b, Tbcel,
Serinc1, Sgca, Nicn1, Ccdc80, Sumf1, Lpin1, Cyb5a, Wls, Pcyox1, Col3a1, Six1, Zscan21, Mvp, Map4k3, Akap8l, Olfm1, Naxe, Cst3, Smad3, Atg13, Ctsd, Dnase1l1, Ptpn13, Mmp11, F3,
Atp6v0e, Fnta, Cebpd, Pcolce, Nbr1, Atp6v0a1, Cdh13, Il6st, Acadm, Scn1b, H1f2, Ogfod2, Ginm1, Map1lc3b, Atp6v0d1, Snapin, Ssbp2, Rab24, Ndrg1, Plxna2, Stam, Os9, Acox1, Lipa, Pmp22,
Bckdha, Mtss2, Vps41, Itm2b, Large1, Ndufs2, Egr2, Lamp2, Pef1, Itm2a, Mthfr, Tm2d2, Snx1, Slc29a1, Rnf166, Zfp1, Pld3, Higd2a, Cdk2ap2, Wdtc1, Grina, Ccng2, Bcl6, Use1, Adrb2,
Ergic3, Nbl1, Pnrc1, Rbm4b, Cstpp1, Ndrg3, Ube2b, Rit1, Ctdsp2, Urod, Saraf, Bphl, Ddah2, Stard10, Serpinb9, Sgcb, Tcf12, Adprh, Atraid, Smpdl3a, Galnt11, Lamtor2, Srpk2, Rab11fip5, Aamp,
Tmem59, Hsbp1, Rras, Tmc6, Dpp7, Serf2, Snx21, Asah1, Sec62, Mtfr1l, Tesk1, Anapc16, Acvr2a, Sspn, Hspa1b, Ephx1, Lmf1, Dipk2a, Tapbp, Susd6, Cavin2, Txndc16, Zfp281, Dcaf8, Sema3b,
Mmut, Zfp30, Tmem123, Fars2, Dnajb2, Nnt, Sesn1, Rnf13, Igfbp3, Glrb, Tbc1d23, Hdac5, Marcks, Cd200, Etfbkmt, Lonp2, AW549877, Lamb2, Tcf4, Ddr1, Ufd1, Ephb6, Ptov1, App, Ogn,
Col6a1, Sdc2, Nfe2l1, St3gal4, Ggcx, Ddt, Acp2, Nucb1, Ivd, Plpp1, Zfp260, Aktip, Ccndbp1, Vamp4, Dgat1, Zmynd11, Atp11a, Hspa1a, Map1lc3a, H19, Il18, Cyb5r3, Fto, Atp6v1a, Gsn,
Prkar1a, Kat2b, Nfib, Aldh1a1, Vegfd, Klf3, Itgb5, Zhx1, Ptgis, Syf2, Zfand6, Npdc1, Mcee, H2bc4, Itfg1, Vkorc1, Pfn2, Fbxo8, Exoc7, Ccdc90b, Ly6a, Ifi27, Ctsa, Creg1, Tpp1
